Organism: Rattus norvegicus
Source: Enrichr library DrugMatrix
Set type: genes differentially expressed in rat or human cells and tissues after a compound
Resource: https://ntp.niehs.nih.gov/drugmatrix/

Up-regulated or higher (305):
Acaa1b, Acaa2, Acadl, Acadvl, Acat1, Acox2, Acp3, Acsl4, Adh1c, Adi1, Auh, Ahcy, Akr1c14, Akr1d1, Akr7a3, Amacr, Aox1, Apoa1, Apoo, Araf, Arf5, Atf3, Atp5f1c, Atp5f1d, Atp5mc1,
Atp5mc2, Atp5mf, Atp5pb, Atp5po, Bag3, Bcap31, Bckdhb, Bet1, Bkgd, Bola3, Bsg, Calm2, Cavin3, Cbr4, Ccl6, Cd63, Cela1, Ces1c, Chchd3, Chchd6, Chpt1, Cidea, Cisd1, Cks1b, Cmbl,
Cmpk1, Commd6, Comt, Coq3, Cox5a, Cox7a2l, Cox7b, Cpt2, Crot, Csad, Cstb, Ctbs, Cth, Ctsc, Cxcl1, Cyb5a, Cyb5b, Cycs, Cyp1a1, Cyp1a2, Cyp2c22, Cyp2c6, Cyp3a18, Cyp3a23-3a1, Ddc,
Decr1, Dhdds, Dnaja2, Dstn, Ebpl, Echs1, Eci3, Eif2s2, Eif4a1, Emc3, Enc1, Ephx1, Ephx2, Fabp1, Fads2, Fah, Fkbp11, Fmc1, Fmo3, Fmo5, Gadd45a, Gamt, Gch1, Gchfr, Gclm,
Gdf15, Gdi2, Gk, Glyatl2, Gnpnat1, Grpel1, Gsr, Gsta2, Gstm1, Gsta3, Gstt3, Hacl1, Hadhb, Hebp1, Herpud1, Hibch, Higd2a, Hikeshi, Hprt1, Hrg, Hsd17b10, Hsd17b12, Hspb8, Hspe1, Icam1, Il1rap,
Irak1, Ivns1abp, Kdelr2, Krcc1, Lactb2, Lamtor2, Ldhd, Lsm5, Lurap1l, Lyplal1, Maob, Mcee, Mcrip2, Mdh2, Med21, Mgst1, Mif, Mmp14, Mpc1, Mrpl16, Mrpl17, Mrpl32, Mrpl53, Mrpl9, Mrps23,
Mrps28, Mrps33, Mrps7, Nae1, Naxd, Ndfip1, Ndufa3, Ndufb11, Ndufb8, Ndufs2, Ndufs6, Ndufs7, Ndufv2, Nedd8, Nek7, Nifk, Ninj1, Nipsnap1, Nipsnap3a, Nit2, Nme2, Nqo1, Nudt4, Nudt7, Olig1,
Orm1, P4hb, Pabir1, Park7, Pbld1, Pcbp1, Pdcd2, Pdcd6ip, Pdia4, Pdia5, Pef1, Pfdn5, Pgam1, Pgcka1, Pgrmc1, Plpp5, Pnpt1, Pold4, Pop5, Ppcs, Ppp4r3a, Prdx1, Prdx2, Prelid1, Psma1,
Psma2, Psma5, Psma6, Psmb2, Psmb3, Psmb4, Psmb7, Psmc2, Psmc4, Psme2, Rab11a, Rab5if, Rack1, Ran, Rbbp7, Rbis, Rbks, Rcl1, Rdh16, Reep6, Retreg1, Retsat, Rexo2, RGD1564906, RGD1565157,
Rheb, Rida, Rnf130, Rnf139, Rnls, Rpl10, Rpl35a, Rpl6, Rps10, Rps17, Rps5, Rps7-ps20, Rps8, Rpsa, S100a16, Sar1b, Sccpdh, Sdhd, Sec11a, Sec11c, Sec22b, Sec23b, Selenbp1, Selenof, Selenow,
Serp1, Serpina10, Skic8, Slc25a20, Slc25a3, Slc27a2, Slc3a2, Slco1a1, Smim14, Snx3, Sod1, Ssr2, Ssr3, Stradb, Sub1, Suclg1, Sult1e1, Tbca, Tceal8, Tfam, Tfrc, Thnsl2, Timm10, Timm10b, Timm13,
Timm23, Tm4sf4, Tm9sf2, Tmed10, Tmed2, Tmem14c, Tmem205, Tmem223, Tmem53, Tmem97, Tmt1a, Tpd52l2, Tpsb2, Trappc6a, Trir, Tsen34, Txn1, Txndc12, Ube2b, UGT1A6, Ugt2b15, Uqcrc2, Uqcrh, Urod, Use1,
Vmp1, Vps29, Yrdc, Zfp354a

Down-regulated or lower (295):
Aadac, Abcc6, Abhd8, Abi1, Acadm, Acly, Acta2, Adipor2, Adora3, Adss2, Agt, Akap17a, Alad, Alas2, Alb, Alcam, Aldh3a2, Amfr, Ang, Apoa2, Apoa5, Apoc1, Apoe, Asgr2, Asic3,
Aspg, Atp1b1, Atp2b1, Atp5f1a, Atp5mc3, Azgp1, Banf1, Btg2, C13h1orf115, C1qb, C1qbp, C1qc, C3, C4bpb, C5h1orf50, C9, Ca3, Capn15, Ccdc47, Cd302, Cdc50a, Cdo1, Cdv3l1, Cfi, Cideb,
Clpx, Col18a1, Copz1, Cp, Cpb2, Cpn1, Cpt1a, Csrp1, Ctdsp1, Cxcl12, Cxxc5, Cyp2c11, Cyp2e1, Cyp2f4, Cyp4f6, Cyp51, Cyp7a1, Dab2ip, Dapk1, Dcxr, Depp1, Dgat2, Diaph1, Dio1, Dlc1,
Dnase1l3, Dpp4, Dpys, Ece1, Eef1b2, Egfr, Ei24, Eif4g2, Eif5, Esd, F10, F5, Fabp7, Fasn, Fcna, Fetub, Flna, Fmo1, Ftcd, Fth1, Furin, Gars1, Gbe1, Gc, Gck,
Gckr, Gda, Ghdc, Gjb1, Glmp, Glod5, Glul, Gnb1, Gnmt, Grhpr, Gucy1b2, Gys2, H1f0, Haao, Hal, Hao2, Hmga2, Hmgn1, Hnrnpm, Hp, Hsd17b6, HSD3B, Hspa5, Hspa8, Ibsp,
Ilk, Inhbe, Insig2, Ip6k1, Isca2, Itih3, Itih4, Jchain, Jtb, Kcna2, Khk, Pnp, Klkb1, Kynu, Lamp1, Lamp2, Larp4b, Lcat, Ldha, Ldhal1, Lipc, Lman1, LOC120101643, LOC685548, Lrp1,
Ltbp4, Map2k5, Marchf6, Mat1a, Med1, Mgat3, Mgat4b, Mmp2, Mpnd, Mrfap1, Mrpl15, Mrps5, Msl2, Msmo1, Mtarc1, Mtarc2, Napa, Ndufb7, Nfe2l2, Nfib, Nlgn2, Notch2, Npc2, Nptxr, Nr1h4,
Nrep, Nsdhl, Nt5e, Oaf, Os9, Osgin1, P2ry2, Pah, Papss2, Pck1, Pecr, Pemt, Pgap6, Pgk1, Phlda3, Pigr, Pitpnb, Pkig, Pklr, Plbd2, Plg, Plpp3, Pmvk, Pc, Pon1,
Popdc2, Ppa1, Ppp1r3c, Ppp2ca, Prdx4, Prkd3, Proc, Prodh2, Prph, Psmd4, Pts, Pttg1ip, Puf60, Pxmp2, Pyroxd2, Rarres2, Reln, RGD1561181, RGD1565889, Rnase4, Rnf19a, Rpl23, Rps11, Rps15, Rps19,
Rps6, RT1-Da, Scn4a, Scp2, Sdc2, Sdf4, Secisbp2l, Selenop, Septin9, Serbp1, Serpina11, Serpina3c, Serpina3m, Serpina3n, Serpind1, Serping1, Serpini2, Sert1, Sf3b2, Shmt2, Slc22a7, Slc25a10, Slc25a25, Slc34a2, Slc38a4,
Slc39a4, Slc39a8, Slco2b1, Slpi, Smad5, Smpd1, Son, Sparc, Spcs3, Spp2, Srd5a1, Ssna1, St3gal6, Stac3, Stard10, Stmn1, Stt3b, Sult1a1, Sult2a1, Sumo3, Tacr1, Tars1, Tcp1, Timm8a1, Tln2,
Tmbim6, Tmed9, Tmem176a, Tmpo, Tram1, Tsc22d1, Tst, Ttn, Tubb4b, Ugp2, Urah, Usf2, Vkorc1, Vtn, Wbp1l, Wbp2, Wfdc2, Xpo7, Xylb, Zfp36l1

Gene set: Lansoprazole-600 mg/kg in CMC-Rat-Liver-5d
